# 5152487-896

Organism: Homo sapiens
Source: Harmonizome dataset CMAP Signatures of Differentially Expressed Genes for Small Molecules
Set type: small molecule perturbation
Association: gene-small molecule associations by differential expression of gene following small molecule perturbation
Measurement: gene expression by microarray

Increased expression (99):
- LZTS3 (leucine zipper tumor suppressor family member 3)
- COL5A1 (collagen type V alpha 1 chain)
- CBLIF (cobalamin binding intrinsic factor)
- CALR (calreticulin)
- GSK3A (glycogen synthase kinase 3 alpha)
- ZNF442 (zinc finger protein 442)
- HSPB6 (heat shock protein family B (small) member 6)
- ZNF79 (zinc finger protein 79)
- BTBD8 (BTB domain containing 8)
- PRLR (prolactin receptor)
- H3C2 (H3 clustered histone 2)
- ENPP4 (ectonucleotide pyrophosphatase/phosphodiesterase 4)
- VIM (vimentin)
- FBXO2 (F-box protein 2)
- SLC47A1 (solute carrier family 47 member 1)
- GPATCH2L (G-patch domain containing 2 like)
- KREMEN2 (kringle containing transmembrane protein 2)
- LIN7A (lin-7 cell polarity scaffold A)
- PIM1 (Pim-1 proto-oncogene, serine/threonine kinase)
- SOCS1 (suppressor of cytokine signaling 1)
- DPYS (dihydropyrimidinase)
- TMT1A (thiol methyltransferase 1A)
- TUBA3C (tubulin alpha 3c)
- FBXL2 (F-box and leucine rich repeat protein 2)
- EPHB4 (EPH receptor B4)
- RIN3 (Ras and Rab interactor 3)
- LDLRAD4 (low density lipoprotein receptor class A domain containing 4)
- HAMP (hepcidin antimicrobial peptide)
- TUBB2B (tubulin beta 2B class IIb)
- TBC1D5 (TBC1 domain family member 5)
- EYA3 (EYA transcriptional coactivator and phosphatase 3)
- UCP3 (uncoupling protein 3)
- TLE1 (TLE family member 1, transcriptional corepressor)
- COL1A1 (collagen type I alpha 1 chain)
- FNDC3A (fibronectin type III domain containing 3A)
- PTPN21 (protein tyrosine phosphatase non-receptor type 21)
- GSPT1 (G1 to S phase transition 1)
- SCN2B (sodium voltage-gated channel beta subunit 2)
- SLC27A6 (solute carrier family 27 member 6)
- PITX2 (paired like homeodomain 2)
- CA4 (carbonic anhydrase 4)
- CST6 (cystatin E/M)
- FGF6 (fibroblast growth factor 6)
- PSEN2 (presenilin 2)
- LPAR4 (lysophosphatidic acid receptor 4)
- HOMER3 (homer scaffold protein 3)
- DOK4 (docking protein 4)
- BTN3A3 (butyrophilin subfamily 3 member A3)
- HLA-G (major histocompatibility complex, class I, G)
- HFE (homeostatic iron regulator)
- PLK4 (polo like kinase 4)
- MELTF (melanotransferrin)
- TAF13 (TATA-box binding protein associated factor 13)
- ARHGEF4 (Rho guanine nucleotide exchange factor 4)
- TNFAIP8 (TNF alpha induced protein 8)
- DIMT1 (DIM1 rRNA methyltransferase and ribosome maturation factor)
- TOX3 (TOX high mobility group box family member 3)
- CDK13 (cyclin dependent kinase 13)
- NPFFR1 (neuropeptide FF receptor 1)
- DPYSL4 (dihydropyrimidinase like 4)
- CYP39A1 (cytochrome P450 family 39 subfamily A member 1)
- COQ7 (coenzyme Q7, hydroxylase)
- FOXP3 (forkhead box P3)
- NUMA1 (nuclear mitotic apparatus protein 1)
- ATP11A (ATPase phospholipid transporting 11A)
- IFI16 (interferon gamma inducible protein 16)
- PRKD3 (protein kinase D3)
- ZC3H7B (zinc finger CCCH-type containing 7B)
- CYP1A1 (cytochrome P450 family 1 subfamily A member 1)
- FOXL1 (forkhead box L1)
- CYP1B1 (cytochrome P450 family 1 subfamily B member 1)
- IFT25 (intraflagellar transport 25)
- AKT2 (AKT serine/threonine kinase 2)
- CDH2 (cadherin 2)
- CELSR3 (cadherin EGF LAG seven-pass G-type receptor 3)
- TAF6L (TATA-box binding protein associated factor 6 like)
- ITFG2 (integrin alpha FG-GAP repeat containing 2)
- MAP4 (microtubule associated protein 4)
- CHRNA3 (cholinergic receptor nicotinic alpha 3 subunit)
- ATP7A (ATPase copper transporting alpha)
- PACS1 (phosphofurin acidic cluster sorting protein 1)
- ENTPD7 (ectonucleoside triphosphate diphosphohydrolase 7)
- PLEKHF1 (pleckstrin homology and FYVE domain containing 1)
- CSNK1G1 (casein kinase 1 gamma 1)
- CHRM3 (cholinergic receptor muscarinic 3)
- GNG4 (G protein subunit gamma 4)
- CACYBP (calcyclin binding protein)
- ZNF224 (zinc finger protein 224)
- PTPN11 (protein tyrosine phosphatase non-receptor type 11)
- CDKN1C (cyclin dependent kinase inhibitor 1C)
- TSR3 (TSR3 ribosome maturation factor)
- KHDRBS2 (KH RNA binding domain containing, signal transduction associated 2)
- OSGIN1 (oxidative stress induced growth inhibitor 1)
- PDLIM5 (PDZ and LIM domain 5)
- HCG4 (HLA complex group 4)
- RNF24 (ring finger protein 24)
- FCMR (Fc mu receptor)
- ADAM2 (ADAM metallopeptidase domain 2)
- DLK1 (delta like non-canonical Notch ligand 1)

Decreased expression (96):
WDR91, TRAF2, LINS1, IPO13, SH2B3, LINC00115, ETAA1, GALT, ITGA3, CCDC25, ATP13A2, SCUBE2, SOX12, CHKB, POMT1, MSANTD2, SMARCD3, ZNF778, MAST3, PLD3, RASSF1, ADGRE5, STX5, UNC119, RASAL1,
NEAT1, BPGM, TEAD3, ABHD14A, ERMAP, ZNF675, ZNF85, DMTN, C14orf93, CFD, ZBTB48, CLCF1, ZKSCAN3, LAMB1, ACVR2B, OFD1, GTF2H2B, GNAZ, MORC3, VPS11, RWDD3, SUZ12P1, HIRA, PCBP4, OPA3,
GPR87, RBM41, PLCXD1, NLRX1, TSPAN1, LOC100272216, ANKRD36B, SLC2A8, KCNMB4, PDE6B, CSAD, AFF4, SLC9A2, REPS2, UBQLN4, FLJ42627, ABITRAM, ZNF33B, SYCP2, TRIM52, MB, ZNF428, CYP2J2, SLC17A5, NAG18,
PTTG3P, TMEM115, DELE1, IMPACT, TMEM254, METTL25B, SLC12A9, RFNG, GUSBP3, GUCY1B2, FAM222B, GPRASP3, SLC12A8, GTF2H3, FAM114A2, NDE1, CBX7, POLH, SLC31A2, C11orf68, ELOVL4
